# GSE146687 2 V 1 ERIBULIN HUMAN

Organism: Homo sapiens
Source: Enrichr library RummaGEO DrugPerturbations 2025
Set type: genes differentially expressed after treatment with a drug or compound
Resource: https://rummageo.com/

Up-regulated or higher (222):
CTSS TMEM238L SLTM KIF20B GCC2 DNAI2 UNC13A FBXO34 RPS6KA1 ZBTB21 KLK15 HDAC9 BBS9 LPA PRICKLE2 TSGA10 PSTPIP2 PARD6G TP53I3 CSNK1G1 PDLIM1 GPCPD1 EHF FGF13 ANK1
SLC35G2 TNFRSF10A SUSD6 CYFIP2 SLC25A25 PLAT SOD3 PLK3 UTY CEP76 KPLCE PKN2 ALOX12B JAG1 CYP4F3 S100A2 EDN2 ARHGEF16 RRM2B RBP3 E2F7 PLEKHM3 SERPINA6 MMP8 FAM169A
NDUFAF6 TP53INP1 MAFG CHI3L2 LMOD2 LRATD1 SESN1 IL32 KITLG ACHE CASZ1 SFMBT2 FCAMR SORCS2 COL11A2 FCER1A NSF HSPA4L HHAT ABCA12 GLS2 SPMIP9 HLA-B EXOC2 ANO2
LCE1D WNT10B RTN1 BAX DUSP16 SPATA18 STK17A DRAM1 PPP4R3A SLC7A11 NKD2 INKA2 SRSF8 DNAH17 DUSP14 PPP1R14A TPO AKR1B10 KLRG2 CCL4 LRWD1 FNIP1 INPP5D TRIM55 BCL2L13
MMP19 REPS2 TOX4 PLAAT2 KCNB2 RIMS4 NR1D2 POLH TIGAR EPS8L2 RNF19B RBKS SCGB1A1 TAF1A LGALS7B CSF1 BTG2 NECTIN4 BDP1 OTP UBTD1 HES6 LIF APBB3 ADCY8
TNIP2 C3 TYMS LCAT FDXR TMEM217 ITLN2 SCRIB DHRS2 CYP11B1 AARS2 PLPPR5 MSI2 APLF BRMS1L TAF3 GAS7 ZNF441 SMOC1 KEL LIN7A KLK9 PPL CELSR3 PTP4A1
ELOVL7 KMO CSMD3 CTXN3 EIF2AK3 HCN4 SLC30A1 TMEM185B CYLD SMOX SBF2 BAZ1A PHLDA3 DNM3 VWCE GNAI1 NFKB2 UCN2 MACF1 MYO1A GCSAM TM7SF3 CYP4F2 ALOX15B TNFRSF10B
PIP4P1 NFKBIB GPR108 MDM2 MEP1A PRPF38B SLC6A3 CEP85L RHOBTB2 IGFL3 RETSAT RHOC SESN2 STX3 FXYD2 KPNA1 ITPKC NRP2 AEN SGIP1 DGKA RBM23 LCE1F GRHL3 PCNX2
AFF3 PPM1D TTC12 HGSNAT ABLIM1 VAV2 IL33 ZNF79 TNFSF8 MUC19 ZNF654 TIAM2 TRIM22 HHATL TRAF4 CLCA2 SINHCAF PNLIPRP2 RGS8 KRTAP5-2 ASCC3 KRT19

Down-regulated or lower (697):
CLIP3, PCDHB5, PHB2, GLB1, DFFB, STAT5B, GOLM2, LYPD3, ZNF600, PFKM, PDCD2, TRRAP, TOR1B, TCF7L1, LTA4H, DNASE2, LSM14B, FBL, FOS, EPHX2, ANG, RNF2, ERCC3, CNOT10, SF3B3,
POLR3D, LRBA, TRIM6-TRIM34, DDHD2, NKD1, BOD1L2, TUFM, VDAC2, NASP, TTC5, CYBRD1, LDOC1, PEMT, RTKN, ZNF771, TMEM18, KANK2, ATG2A, EMILIN1, JAZF1, SCNN1B, UHRF1, NOMO1, CMTM3, DENND11,
NDRG3, HNRNPU, C5orf15, MXD4, CNTN4, NLE1, ZNF510, KIF3C, SLC25A3, EIF4A3, CTNNBL1, FKBP11, ZNF324B, PEBP1, HDHD5, OPN3, WIPI2, MCF2L, GTF2I, ABRAXAS1, NR2F2, ERGIC1, PLOD3, HDAC1, CST3,
PPP2R1A, PCOLCE, ACOD1, RABAC1, RBM43, MAPK3, ZNF354C, TTC38, BTN3A1, STRBP, IFT140, SNED1, ARB2A, TGFB1, CTNNA1, TMEM131L, TM2D3, GYG2, GADL1, EIF3B, MAP4, QPRT, KIZ, CLEC11A, TNS2,
CNOT1, PLEKHA2, AK2, TLN1, CALCOCO1, GPSM1, NIPSNAP3B, GEMIN5, KDM1A, DYRK2, GHDC, AACS, TUBB, CRTAP, CPSF1, KIF3A, MED23, HM13, STIM2, SERPING1, SIGMAR1, PPP1R14B, PRAME, MRC2, NALF2,
ANP32A, CDK2AP1, WDR5, SAMM50, ZNF367, PCYT2, POU3F1, NRDC, DPY19L1, VAV1, FBXO3, KIRREL1, DNAAF5, MARVELD1, LRP5, LLGL1, POLD2, ZCCHC24, AGO1, MDFI, PLXND1, BLTP2, PAPSS1, DDX23, NOB1,
EIF4B, FKBP10, ZMYM3, FGD6, RCN3, MVD, ZMIZ1, TBC1D16, NUCB1, DNPEP, SPNS1, RBM12, ATP11A, APOC1, SMARCAL1, SCD, ST6GALNAC6, MAN2B2, P3H1, HS2ST1, COPG1, PGM1, CAPN1, FOXP4, DNAJC4,
TADA3, EIF2AK1, GNAS, ARHGAP32, SSR2, NUMB, SLC2A4RG, ANXA11, NIPSNAP1, FOXO3B, MT1F, PPP1CC, GSTM1, MYD88, RNASE12, RNF20, HEATR6, NFIX, TALDO1, FLRT2, C14orf132, BMF, PTMA, TXNDC5, PRELID2,
APLP2, AAMP, ACSS2, CARD11, TARS3, UGT3A2, HAUS4, GTF3C2, TAS1R1, CHD4, NOL4L, SLC12A2, UBA7, SURF4, PCK2, GRK3, FNDC3A, SSRP1, QARS1, SOX12, RTN3, CNPPD1, LYN, RPL28, CYP2J2,
URI1, PXK, SNRNP200, GSTM2, H2BC5, HNRNPA1, ERMP1, DCAF4, MTMR4, TCEA2, RBM4B, BRD3OS, NAV1, LGALS1, TRIM2, POLR1A, SLC25A23, SYCP2, TKT, CSNK2A2, LIFR, ASB9, LGALS3BP, PRPF6, ABAT,
MISP3, SELENON, PBX2, MSN, CD99, EGFL7, WDR45B, C1D, ARSD, SLC25A5, PXDN, NEGR1, HSP90AB1, GLUL, MARF1, THRA, NOA1, UBB, DPT, USP24, UBL7, PABPC1, XPO7, AKAP1, ARPIN-AP3S2,
TBC1D14, CADM4, GM2A, ATP2B4, STON1, PBXIP1, SLC9A7, METAP1, CBX4, ZNF57, NHSL3, DTD1, SH3D19, NCOA2, SLC25A42, PHF13, SEMA4B, CUL7, INSYN2B, PDCD2L, NONO, SLC6A6, MSMO1, UBE3A, CNPY4,
ZDHHC8, IFT172, PRRC1, STX2, TPM2, RBBP9, KLF12, STX10, TOMM20, OS9, TMEM177, PRUNE1, AHCY, SERTM1, FAM117B, PRMT1, TMEM98, PLSCR4, IL17RE, KIF5A, EIF3D, PSME1, SUMF1, KIF13A, H4C15,
HSD11B2, MPG, TTC3, VPS51, PAPSS2, WDR54, ANGPTL4, FKBP9, KHDRBS1, SIN3A, DAG1, RAB34, ANXA6, HADHA, SLC16A2, FMNL3, BTN3A3, TMEM43, RNF130, GADD45GIP1, TSPYL4, SMIM44, EEF2K, MTSS1, TRH,
ERGIC3, PTPRS, PLOD1, DAPK1, TBL1X, MMP15, ACP6, BIN1, EHHADH, ZNF395, SEC23A, TBCB, CACHD1, UNG, AFMID, PHGDH, RAB31, PRKCSH, STAT6, FANCF, CD81, ACLY, SELENBP1, HPDL, SNX24,
FN1, CREB3L4, SARDH, GID8, MAP2K6, ITM2C, PRPF19, CAMKK1, LYL1, CUL4B, ATRN, SYDE1, COCH, TXNRD3, FOXJ2, SPHKAP, PGRMC2, CSPG5, GSTM4, ADRA1D, MOGAT1, PRB2, HERC1, ALDH6A1, PLD2,
LGR5, AMPD2, TTC8, LAMB1, ACD, RBAK-RBAKDN, HOXB7, ALDH16A1, TEAD2, TRPC4AP, GNAI2, FCRL6, CD109, CAPRIN1, PCDHGB7, SH3BGRL, ATXN7L3B, CERS2, PRIM1, PMEL, KCTD7, HMGCS1, ANAPC5, FURIN, RAP2A,
DKK2, AKR1C1, TPBG, PHKA2, SNRPA, NUMA1, PEX5, RPL8, SLITRK5, PIK3R1, EMC1, TRIM65, SMARCD3, ZBTB14, MRTFB, CC2D2A, AZIN2, RPL18A, UBE4B, MATN2, RASA3, NTAQ1, SEC13, GRN, EFNB3,
ANKS6, SCRN2, MAML3, NEO1, SRMS, TPCN1, EPHA4, FREM1, LZTS2, ASPH, KAZALD1, VPS39, BRAT1, ATP5F1D, MBTD1, SEC16B, RIPK4, MTFR1, CD248, SOX3, TBC1D2B, PLEC, EPS15, TSPYL5, VMA22,
BSG, EXOC4, CTDSP1, FBXO21, PORCN, COLEC12, SPATA31H1, NIBAN2, FBXO25, NUDT22, KDM3B, MED25, STN1, CAPNS1, CLVS2, KCNH8, SLC19A1, CPSF6, OXA1L, RPS2, MYL6B, EIF4EBP1, GLG1, DOK4, STAU1,
FBXO17, DCTN1, ACAP2, SNX33, LMO3, NCKAP1L, TDRKH, GALK1, ENG, FRZB, BTBD2, DYNC2I1, EIF4EBP2, PHKA1, PON2, NDRG2, XYLT2, TMEM72, CBR1, CS, SEMA4C, IARS2, KIF20B, RCN1, TFAP4,
NDUFB7, USP30, IL11RA, LOC102724023, HOXB13, MTHFD1, SNAPC2, MPST, RACK1, ZNF566, CGREF1, MRPS27, VGLL3, CAMK1G, GOLM1, FYCO1, ADCYAP1R1, ATP8B1, NMRK1, TMEM132A, TSPO, IBTK, ALKBH7, IQSEC2, MALT1,
DIP2B, SALL2, C1orf216, ZSCAN2, MAGED1, TSPAN14, MCM5, CIZ1, SNPH, RNF144A, ECPAS, RAB26, DNAJC22, MRPS2, CCNY, RNASET2, HMG20B, LMO2, ADGRG2, GUSB, IER2, TAB1, KIT, GANAB, NUDT6,
POFUT1, ZC3H13, PRDX4, PACSIN3, FCGRT, EEF1G, NUDT16, TTLL12, PIGS, RAB6C, DEPDC5, UBQLN4, GAS1, TPGS2, ATIC, NSDHL, B4GAT1, SPIN3, MYC, NDUFA10, DDR2, HDGFL2, GSDMD, APBA2, LIX1L,
TCTN3, ATP5F1B, NYNRIN, PCYOX1, ABHD14B, RPL7A, MAPK14, NAGA, GRK2, TRAP1, FAM120C, DEPP1, BBX, RBMX, YBX1, TCF25, POLRMT, IDH1, PRPF8, PCMTD2, SMARCE1, VIM, FKBP8, RASD2, APEX1,
FSCN1, DBN1, SIDT2, ZNF358, CCR6, KIF26A, KDELR1, CHST10, NELFB, TMEM160, FAM163B, H2BC4, INPPL1, ALDH9A1, SLC39A4, SIX4, THAP4, PHB1, PUS7, RTL8C, FGF11, LDHD, NDUFB10, CDC42BPB, SCARB2,
COL1A2, SLITRK3, TCTN2, EEF1D, PTPRA, HSPG2, FAM53B, SLC40A1, BRD7, ZIC2, PIP4P2, MAST3, RPN2, AMOT, RUBCN, GRIN2D, EDA, YWHAQ, TRAM1L1, EIF4A1, DLL3, S100A9, RNF24, DPY19L3, ANP32B,
TLCD3A, INSIG1, APH1B, THSD7A, CBX8, PWP2, LRRC4B, WASF3, PCGF2, PCDH10, MCM7, RASL10B, JPH1, MAN1B1, RPS15, MEGF9, UNC119B, LRRC41, TOP1MT, TMEM9, RPUSD4, GPR153

Study: GSE146687
